# CRCGN016_MCF10A.TP53.M_24H:G18

Organism: Homo sapiens
Source: Harmonizome dataset Carcinogenome Chemical Perturbation Carcinogenicity Signatures
Set type: small molecule perturbation
Association: gene-small molecule perturbation associations by differential expression of gene following small molecule perturbation
Measurement: gene expression by L1000 assay

sirolimus 1.11 um perturbation at 24 h in MCF10A.TP53.M (Carcinogenome)

Increased expression (24):
- HMGA2 (high mobility group AT-hook 2)
- TMEM50A (transmembrane protein 50A)
- PDLIM1 (PDZ and LIM domain 1)
- E2F2 (E2F transcription factor 2)
- FHL2 (four and a half LIM domains 2)
- DUSP11 (dual specificity phosphatase 11)
- IGF2BP2 (insulin like growth factor 2 mRNA binding protein 2)
- FGFR4 (fibroblast growth factor receptor 4)
- SLC1A4 (solute carrier family 1 member 4)
- KIF5C (kinesin family member 5C)
- MYC (MYC proto-oncogene, bHLH transcription factor)
- TSPAN4 (tetraspanin 4)
- SCCPDH (saccharopine dehydrogenase (putative))
- ABCF1 (ATP binding cassette subfamily F member 1)
- TLCD3A (TLC domain containing 3A)
- P4HA2 (prolyl 4-hydroxylase subunit alpha 2)
- NLRP4 (NLR family pyrin domain containing 4)
- IDE (insulin degrading enzyme)
- AKR7A2 (aldo-keto reductase family 7 member A2)
- PLSCR1 (phospholipid scramblase 1)
- CDCA4 (cell division cycle associated 4)
- TCFL5 (transcription factor like 5)
- TIMM17B (translocase of inner mitochondrial membrane 17B)
- CIRBP (cold inducible RNA binding protein)

Decreased expression (31):
PRR15L, TUBA4A, HSPB1, HSPA8, TRIB3, DDIT4, MLLT11, CORO1A, NUSAP1, INSIG1, CD58, ALDOC, POLR2I, PIK3R3, CLDN4, SMNDC1, PGCKA1, ADGRE5, ARFIP2, ITGAE, SYNE2, MINDY1, ABHD4, SLC35A1, STAP2,
PIGB, S100A4, SRP14, TSC22D3, PUS3, SESN1
